Organism: Homo sapiens
Source: Enrichr library L1000 Kinase and GPCR Perturbations
Set type: genes differentially expressed after knockdown, knockout, mutation or overexpression of the named gene
Resource: https://clue.io/

Up-regulated or higher (300):
ABO, ACKR5, ACOX1, AKT3, ANKRD26, APC, APC2, ARFGEF2, ATF6B, ATG4A, ATXN2, ATXN7L1, B3GAT1, B3GNT4, BAZ2A, BCL2L10, BLZF1, BTNL3, BTRC, C14ORF56, C3orf36, CACNA1S, CACNA2D1, CASQ2, CCDC40,
CCDC85B, CCNP, CDK13, CEBPA, CEND1, CHAD, CHMP6, CHRNB4, CHST10, CIB2, CLDN11, COQ8A, CPLANE2, CRIP1, CRTAC1, CRYAA, CRYBG2, CRYGC, CSNK1E, CSTA, CTIF, CYLD, DCAF13, DCAF7, DDX27,
DGKQ, DLX6, DNAH2, DOC2B, DOCK5, DPF3, DPP3, DRD2, DRICH1, DYRK1A, DZIP1, E4F1, EDA2R, EEA1, EFCAB6, EGFR, ELP6, EML3, ENTPD7, EOGT, EPB41L4A-DT, EPM2A, ERBB3, FAM163A, FAM76A,
FBXO24, FBXO40, FGF23, FNDC4, FSCN2, GAB1, GDNF, GJB3, GLI3, GLP1R, GPR135, GPR157, GPR32, GPR45, GPT, GRIK5, GRM8, H2AC4, H2BC11, H2BC15, H2BC3, H3C8, H4C13, H4C7, HAP1,
HCG4, HCN4, HERC2P3, HES2, HNF4A, HOXB1, HRC, HS3ST3B1, HSF2BP, HTR7, ID2B, IFNA6, IKZF4, IL1RN, INSL6, ITGB1BP2, IZUMO4, JAK3, KANSL3, KCNC3, KCNC4, KCND3, KDM2A, KLHL1, KMT2D,
KRT36, KRT84, LCAT, LDB3, LIMK2, LLGL1, LMTK2, LMX1B, LOC100129648, LOC100130741, LOC100131510, LOC100134713, LOC441601, LOC646934, LOC730227, LPAL2, LTN1, MAGEB3, MAL, MAP3K6, MAP7D3, MAPK11, MAPK4, MARK4, MATN1,
MATN4, MAU2, MCF2, MGAT5, MIP, MORC3, MPL, MTF1, MTNAP1, MTNR1B, MUC8, MYCNOS, MYH14, MYL7, MYO15B, MYO7B, NCS1, NECTIN1, NEMP1, NEU2, NHLH2, NKX2-5, NOCT, NOS1, NOS2,
NPR1, NT5C2, NTN3, OR12D2, OR3A2, OR3A3, OR7C1, P2RX2, PAX1, PAX3, PCDHA2, PCDHA3, PCDHB17P, PCDHGA9, PDE7B, PDX1, PHF3, PHKG2, PHLDB1, PIDD1, PIK3R4, PKNOX1, PLOD3, PLPPR3, POLH,
POU3F3, PPARA, PPP4R2, PRDM11, PRDM5, PRLH, PROS1, PRR34, PRUNE1, PSG1, PSG11, PSG3, PURA, PXDN, PYGM, QSER1, RAB40C, RAPSN, RAX, RBMS2, RDH8, REEP2, RFX3, RHO, RIF1,
RLBP1, RNF185, RPL3L, RSPH6A, RYR1, SCAMP3, SCAND2P, SCN10A, SCNN1G, SCRN1, SEC31B, SGCA, SIKE1, SLC18A3, SLC22A14, SLC35A3, SLC35D1, SLC35F5, SLC66A3, SLC7A4, SOS2, SOX21, SRC, SRSF11, ST3GAL4,
STAM2, STK25, SYNE1, TAF4, TAS2R14, TBC1D29P, TBX6, TCAP, TCHH, THRA, TLL2, TLX2, TM4SF5, TMEM161A, TPSG1, TRPC2, TRPV4, TSPY1, TSSC4, TSSK2, TTC22, TUB, UBXN1, UNC93A, URB1,
VAX2, VRK3, VSX1, VWA7, WNT2B, WNT7A, WNT8B, ZFP64, ZFR, ZFTRAF1, ZFX, ZHX3, ZKSCAN8, ZNF10, ZNF235, ZNF329, ZNF337, ZNF408, ZNF45, ZNF576, ZNF614, ZNF668, ZNF79, ZNF8, ZNRF4

Down-regulated or lower (300):
ABHD8, ABI3BP, ACADS, ADAM19, ADCY10, ADGRE3, AGRN, ALOX12B, ALOXE3, ANAPC13, ARHGAP26, ARIH2, ARL15, ATP6V0A1, ATP6V0A2, ATP6V1D, ATP8A2, ATPAF2, AUNIP, AVPR2, BICRAL, BIN3-IT1, BLMH, BLTP3B, BMP10,
BRCA1, BUB1, C14orf93, C1orf159, C5AR2, CABP2, CACNA1D, CACNA1I, CAMK2A, CAMKK2, CANX, CAPN11, CATSPERG, CCDC144A, CCIN, CCN1, CDC25C, CDK1, CDK5R1, CDSN, CENPB, CENPQ, CEP41, CHIC2, CHMP1A,
CHRNE, CLTA, COL19A1, COLQ, COPG1, COPS3, CPNE6, CPSF6, CRX, CRYGB, CYCS, CYREN, CZIB, DCAF15, DDAH2, DDO, DDX28, DGCR11, DHDDS, DHX34, DOCK1, DRG2, DSCC1, DUS2, EFNA5,
EIF2B3, EIF4H, EIF5, ENTPD2, ERCC6L, ESR1, ETV3, ETV7, FAM186A, FAM193B, FANCA, FANCC, FBXO34, FBXO5, FFAR2, FGF16, FGF3, FKBPL, FOXC2, FOXD2, FOXM1, FRMD1, GABPB1, GABRB2, GABRQ,
GALK2, GOSR1, GPATCH4, GPN3, GPR107, GPR173, GPR39, GPRIN2, GRIK3, GTSE1, GUCY1B2, HAT1, HIC1, HIF1A, HJURP, HLA-DRB4, HMGB1, HNRNPA3P1, HNRNPC, HRH4, HTR6, IFT122, IFT27, IL1RAPL2, IL25,
ILF2, IMPG2, INTS1, IRAK4, JUN, KCNA10, KCNA3, KCNE1, KCNH4, KIF18B, KIF24, KIR2DL1, KISS1, KLHL18, KLK15, KRT37, KRT8P12, KXD1, LAG3, LARGE1, LIAS, LILRA5, LIMD1, LIMS3, LINC01558,
LINC03124, LRIT1, MAGI1, MAP2K6, MBL1P, MED9, METTL4, MIER2, MLH3, MMP26, MPV17, MSX2, MUTYH, MYH15, MYO5A, NAGA, NAV3, NCAPG, NCBP1, NDC80, NECAB2, NFX1, NIN, NPAS3, NR1I3,
NRF1, NTSR1, NUDT13, NUP37, NUSAP1, NYX, OCLM, ODF1, OIP5, OR1E1, PADI4, PARD6B, PARP1, PARPBP, PCDHGC3, PCIF1, PDCD2, PDGFRA, PGRMC1, PHF24, PIGC, PIGL, PKDREJ, PLA2G3, PLCH1,
POTEKP, PPCDC, PPIAL4A, PPIL6, PRDM4, PRKN, PSMA2, PSMD5, PSORS1C2, PURG, PYGO1, RAD51, RAI1, RBL1, RECQL5, REEP5, RGS6, RMND5B, RORA, RPL27, RPL35A, RPL41, RPL6, RPL7, RPL7A,
RPL9, RPN1, RPS18, RPS2P45, RPS3A, RPS6, RTCA, SCGB1D2, SDF2, SDHB, SENP3, SGF29, SH2D3C, SIRPB1, SKA1, SKAP1, SLC24A2, SLC6A5, SMARCD1, SMARCE1, SMPD1, SNRNP27, SNTB2, SPACA1, SPATA6L,
SPC25, SPP2, SRR, SSTR1, ST7L, STIM1, STX18, SYN3, SYNGR4, TADA3, TAF6, TCP10L3, TEFM, TFDP1, TIMM17A, TLR6, TNK2, TOP3A, TPI1, TRAFD1, TRD, TREM1, TRIM62, TRMO, TTC12,
TTC21B, TYMS, UBP1, UCP3, USP22, USP49, VAC14, VENTXP1, VPS50, WDHD1, WDR55, WDR62, XRCC4, XRCC6, ZBP1, ZC3H13, ZNF174, ZNF197, ZNF207, ZNF3, ZNF35, ZNF358, ZNF362, ZNF460, ZWINT

Gene list: NUAK1 knockdown 96h HA1E
